BRD-A07893380_Vigabatrin_MCF7_24.0_h_10.0_um
Homo sapiens, Harmonizome dataset LINCS L1000 CMAP Signatures of Differentially Expressed Genes for Small Molecules

Set type: small molecule perturbation
Association: gene-small molecule associations by differential expression of gene following small molecule perturbation
Measurement: gene expression by L1000 assay

Increased expression (54):
- 1060P11.3
- AZGP1 (alpha-2-glycoprotein 1, zinc-binding)
- CALR (calreticulin)
- CD74 (CD74 molecule)
- CDK19 (cyclin dependent kinase 19)
- CEMIP (cell migration inducing hyaluronidase 1)
- CHN1 (chimerin 1)
- CLEC11A (C-type lectin domain containing 11A)
- COL11A1 (collagen type XI alpha 1 chain)
- COL13A1 (collagen type XIII alpha 1 chain)
- CPE (carboxypeptidase E)
- CSK (C-terminal Src kinase)
- CSTA (cystatin A)
- FGF13 (fibroblast growth factor 13)
- FILIP1L (filamin A interacting protein 1 like)
- GABRP (gamma-aminobutyric acid type A receptor subunit pi)
- GOLGA8A (golgin A8 family member A)
- GRB7 (growth factor receptor bound protein 7)
- GREM1 (gremlin 1, DAN family BMP antagonist)
- HLA-DPA1 (major histocompatibility complex, class II, DP alpha 1)
- HLA-DQA1 (major histocompatibility complex, class II, DQ alpha 1)
- HLA-DQB1 (major histocompatibility complex, class II, DQ beta 1)
- HSPA4 (heat shock protein family A (Hsp70) member 4)
- IER5 (immediate early response 5)
- KCNN2 (potassium calcium-activated channel subfamily N member 2)
- MAGEA3 (MAGE family member A3)
- MAGEA6 (MAGE family member A6)
- MME (membrane metalloendopeptidase)
- MMP1 (matrix metallopeptidase 1)
- MSLN (mesothelin)
- MSMB (microseminoprotein beta)
- MYO5A (myosin VA)
- NEFL (neurofilament light chain)
- NR2F2 (nuclear receptor subfamily 2 group F member 2)
- PDZRN3 (PDZ domain containing ring finger 3)
- PRAME (PRAME nuclear receptor transcriptional regulator)
- PRUNE2 (prune homolog 2 with BCH domain)
- PTPRO (protein tyrosine phosphatase receptor type O)
- RAB27A (RAB27A, member RAS oncogene family)
- RAD51C (RAD51 paralog C)
- RGS10 (regulator of G protein signaling 10)
- RHOBTB3 (Rho related BTB domain containing 3)
- ROBO1 (roundabout guidance receptor 1)
- RTN1 (reticulon 1)
- SFRP1 (secreted frizzled related protein 1)
- SHC1 (SHC adaptor protein 1)
- SHOX2 (SHOX homeobox 2)
- SMC1A (structural maintenance of chromosomes 1A)
- SPON2 (spondin 2)
- TGFA (transforming growth factor alpha)
- TM9SF3 (transmembrane 9 superfamily member 3)
- VEGFA (vascular endothelial growth factor A)
- VSNL1 (visinin like 1)
- VTCN1 (V-set domain containing T cell activation inhibitor 1)

Decreased expression (32):
CLU, DAPK1, CRIP1, MCL1, CD24, IFI30, LAMP1, ALCAM, FABP5, GJA1, SPINK2, CA12, SLC27A2, PSMD10, TJP2, U2AF1, RBP1, C6orf62, PLAAT3, CHMP4A, VAMP3, TFF3, MINDY1, TRAPPC3, SFN,
CYB5A, GSTM3, CHI3L1, LYPLA1, ID4, PPA1, AGR2
